CPC006 CL34 6H-azd8055-10.0
Homo sapiens, Enrichr library LINCS L1000 Chem Pert

Set type: genes differentially expressed after treatment with a drug or compound
Resource: https://clue.io/

Up-regulated or higher (71):
- RABGAP1 (RAB GTPase activating protein 1)
- KLK13 (kallikrein related peptidase 13)
- TCF12 (transcription factor 12)
- ACO2 (aconitase 2)
- NEMP1 (nuclear envelope integral membrane protein 1)
- ARL2BP (ARF like GTPase 2 binding protein)
- MT1G (metallothionein 1G)
- FAM234B (family with sequence similarity 234 member B)
- PTPN21 (protein tyrosine phosphatase non-receptor type 21)
- EI24 (EI24 autophagy associated transmembrane protein)
- NPRL2 (NPR2 like, GATOR1 complex subunit)
- NPR2 (natriuretic peptide receptor 2)
- DTNA (dystrobrevin alpha)
- PACC1 (proton activated chloride channel 1)
- AGK (acylglycerol kinase)
- L1CAM (L1 cell adhesion molecule)
- CLU (clusterin)
- ARHGEF10 (Rho guanine nucleotide exchange factor 10)
- BMP3 (bone morphogenetic protein 3)
- KDM4A (lysine demethylase 4A)
- PMAIP1 (phorbol-12-myristate-13-acetate-induced protein 1)
- IL16 (interleukin 16)
- HAVCR1 (hepatitis A virus cellular receptor 1)
- NRF1 (nuclear respiratory factor 1)
- MVB12B (multivesicular body subunit 12B)
- ENSA (endosulfine alpha)
- CADM4 (cell adhesion molecule 4)
- BBIP1 (BBSome interacting protein 1)
- ENPP1 (ectonucleotide pyrophosphatase/phosphodiesterase 1)
- NR4A2 (nuclear receptor subfamily 4 group A member 2)
- ERBB3 (erb-b2 receptor tyrosine kinase 3)
- ADCY1 (adenylate cyclase 1)
- CHD5 (chromodomain helicase DNA binding protein 5)
- WSB1 (WD repeat and SOCS box containing 1)
- KAT8 (lysine acetyltransferase 8)
- ELOB (elongin B)
- MAP2K2 (mitogen-activated protein kinase kinase 2)
- NCR3 (natural cytotoxicity triggering receptor 3)
- APEH (acylaminoacyl-peptide hydrolase)
- POU3F2 (POU class 3 homeobox 2)
- LOX (lysyl oxidase)
- TPI1 (triosephosphate isomerase 1)
- GNAI3 (G protein subunit alpha i3)
- CAPN9 (calpain 9)
- MEIS3P1 (Meis homeobox 3 pseudogene 1)
- PTMA (prothymosin alpha)
- MTMR7 (myotubularin related protein 7)
- KCNK5 (potassium two pore domain channel subfamily K member 5)
- CTTN (cortactin)
- PRPF18 (pre-mRNA processing factor 18)
- SLC25A13 (solute carrier family 25 member 13)
- KAZALD1 (Kazal type serine peptidase inhibitor domain 1)
- COX7B (cytochrome c oxidase subunit 7B)
- CEP68 (centrosomal protein 68)
- PPIA (peptidylprolyl isomerase A)
- KIAA0509
- ALOX5AP (arachidonate 5-lipoxygenase activating protein)
- GOLPH3 (golgi phosphoprotein 3)
- DR1 (down-regulator of transcription 1)
- DUSP6 (dual specificity phosphatase 6)
- LAMP1 (lysosome associated membrane protein 1)
- PRLR (prolactin receptor)
- NBR1 (NBR1 autophagy cargo receptor)
- COX7A2 (cytochrome c oxidase subunit 7A2)
- ESR1 (estrogen receptor 1)
- BCL7C (BAF chromatin remodeling complex subunit BCL7C)
- LPGAT1 (lysophosphatidylglycerol acyltransferase 1)
- API5 (apoptosis inhibitor 5)
- MIA2 (MIA SH3 domain ER export factor 2)
- IBTK (inhibitor of Bruton tyrosine kinase)
- IL17RB (interleukin 17 receptor B)

Down-regulated or lower (88):
CPNE3, ZNF586, GDF10, BACE2, TPD52L2, HLTF, GFRA2, CDK1, KLHL21, MRPS2, ASGR2, DIAPH2-AS1, KBTBD2, SLC25A14, SLC35F6, FLRT2, CREB3L1, COL8A2, CMPK1, MAPKAPK5, AQP1, APOE, CASP7, KDM5A, KAT6A,
CPE, IGHM, COASY, PIN1, BZW1, LSR, HLF, FRZB, KLF3-AS1, HSPH1, JADE2, SLC14A2, BLVRA, ADAMTSL3, GFI1B, ELK4, LINC01558, MIF, GH1, AP1M2, GNAS, PLXNA1, ASIC2, CBX8, BSPRY,
VAV3, PGRMC1, SGCB, CHD3, CORIN, BCLAF1, FMO2, GYG2, ARHGAP35, FGFR2, CCHCR1, BMP7, HMGCR, CCDC106, DDX28, GYPA, AURKA, BABAM2, BHMT2, NTRK2, LINC00588, NFE2L2, DSP, RBM15B, TNFRSF21,
FGF1, CD86, RECK, RAI14, UFM1, DLG3, HIKESHI, ARID4B, HOXA10, ABCG4, CEP83, ACSBG1, ADM
